# GRIA4

Organism: Homo sapiens
Source: Harmonizome dataset LINCS L1000 CMAP CRISPR Knockout Consensus Signatures
Set type: gene perturbation
Association: gene-gene associations by differential expression of gene A following perturbation of gene B
Measurement: gene expression by L1000 assay

glutamate receptor, ionotropic, AMPA 4. Glutamate receptors are the predominant excitatory neurotransmitter receptors in the mammalian brain and are activated in a variety of normal neurophysiologic processes. These receptors are heteromeric protein complexes composed of multiple subunits, arranged to form ligand-gated ion channels. The classification of glutamate receptors is based on their activation by different pharmacologic agonists. The subunit encoded by this gene belongs to a family of AMPA (alpha-amino-3-hydroxy-5-methyl-4-isoxazole propionate)-sensitive glutamate receptors, and is subject to RNA editing (AGA->GGA; R->G). Alternative splicing of this gene results in transcript variants encoding different isoforms, which may vary in their signal transduction properties. Some haplotypes of this gene show a positive association with schizophrenia. [provided by RefSeq, Jul 2008] (NCBI Entrez Gene Database, 2893)

Increased expression (250):
DNAJB9, MSMB, PRR7, HERPUD1, DDIT3, VEGFA, AQP3, CDH1, SLC22A4, RCBTB2, SH3YL1, NUCB2, RNF167, POSTN, NVL, TACSTD2, TGFA, LXN, CDH6, SLCO4C1, CHAC1, NIBAN1, PDZK1IP1, LAMP3, IFIT1,
CYP1B1, PTEN, ISG20, SNHG32, MX1, BBOX1, HBD, TFPI2, ACP3, SORBS2, CDC42EP3, KCNJ15, SEZ6L2, TLR4, COG7, SALL1, CRELD2, ATF3, USP18, NEBL, SNAP25, H2AC6, CITED2, RGCC, ALCAM,
RET, AHSP, IRS2, GRB7, CEMIP, PPP1R15A, SLC2A3, IFRD1, IFI27, GABARAPL1, OGFRL1, STC2, NPEPL1, SERPINI1, PRUNE2, DUSP5, TNFSF10, DEGS1, GADD45A, MSMO1, IFI44, SAT1, TBX3, NSDHL, HMGA1,
LPXN, NEFH, SLC4A1, RAI14, CDKN1A, BASP1, BTF3P11, RPS4Y1, UCHL1, CHGB, SLC31A1, GPR183, CXCL2, KCNJ16, NFIL3, WFDC2, CYB561, CRABP2, IFIH1, PITPNC1, LRP2, SLC4A4, EIF1AY, TSPYL5, CNPY3,
RTN2, ASS1, MS4A3, SSR4, LPAR1, MAP9, SDC4, PITX3, XBP1, SDF2L1, ALDH3B1, TLK2, RGS4, DENND1B, STC1, CEP15, TNFAIP3, HSPH1, NEU1, OSER1, CHP1, TSC22D1, WDR45, LPAR6, EIF2AK3,
FLRT3, KDM5D, CSTA, LTF, ISG15, RAB21, RIOK3, HBEGF, SLC6A14, PTP4A1, KLK6, TMED9, IRF7, ACP5, CTH, STAP2, ELMO3, KRT23, PRPF4, PDIA3, PLPPR4, MSLN, IFI44L, H2BC5, CHMP4A,
GABRP, ZMYM2, PELI1, ZFAND1, RND1, CLDN7, AZU1, PPIB, CXCL1, FOXC1, SNX13, SCFD1, GFPT1, PSPC1, BDKRB1, SEL1L, DNAJC10, HSPA5, KLK3, CXCL8, COX7A2L, IL7R, TBC1D15, OGDHL, INHBA,
BID, ZNF277, WARS1, DIO1, TSPAN1, SYNJ1, TMEM158, WFS1, OAT, EGR1, EDEM1, TOMM20, DDX10, DPYS, CCNB1IP1, NRBF2, LY75, SPTSSA, GTPBP8, RIGI, DDIT4, SMURF2, TAC1, NR4A2, ALAS2,
THAP9-AS1, FAM171A1, SLC17A3, ATF4, RETREG1, HSP90B1, ZNF165, DNALI1, FRY, CMAHP, PIGA, PARM1, LYN, TRIM22, RBM47, SMIM7, CCL22, CD46, SLC14A1, SWAP70, ARMCX1, SLC7A11, ZNF195, TUT7, PAMR1,
GALC, MOSPD1, PPFIBP2, REL, PRSS12, HGF, YBX3, CCL17, F12, STRA6, CTBS, P4HB, FOSL2, DACH1, AGTPBP1, PPARGC1A, NMRK1, CLEC4A, TJP2, PARP8, SLCO3A1, YPEL5, NTRK2, KRT7, CREB3L1

Decreased expression (249):
AKR1B10, PLA2G2A, FGFR3, MAGEA3, VSIG4, HPGD, C1QB, PTGIS, F13A1, C1QA, ALDH1A1, AGR2, CD163, DLK1, GAS1, APOB, SGCE, S100A8, IKZF1, CP, SYNM, AKR1C3, APOH, APOA1, MEF2C,
MFAP5, SRPX, GPC3, MS4A4A, SELENOP, C1R, F3, MYO5C, IQGAP2, PEG10, TCF4, CDO1, CILP, CFH, MAGEA12, SLC26A2, MFAP2, GSTM3, MTUS1, APOD, SLN, RNASE1, IGFBP1, TNS3, C7,
CD14, AHSG, SFN, GOLGA8A, DCN, F2RL1, REEP1, CAV1, VPS72, PLP1, PEG3, SPON1, GPX3, HSD17B2, MT1X, SCRG1, CEACAM6, MMP2, NRCAM, ITIH2, DHRS2, AURKB, ALB, TMSB15A, ADH1B,
STXBP2, CLU, CLCA1, POLE2, TSPAN13, CCL8, PLXNC1, AKR1C1, AKR1C2, PBX1, DCT, TTR, MYH11, ABCA8, SERPINB9, BCHE, DAPK1, NCAM1, ACKR3, F2R, PFN2, S100A9, PLK1, NOVA1, SERPINE2,
AMIGO2, APOC3, TNNC1, SNX10, POLR2D, FGB, CARMIL1, CCNB1, HEPH, SKP2, MPRIP, TMEM106C, KRT20, SLC39A14, FAM162A, PYGL, GOLM1, EMP3, SERPINA5, TM4SF4, RDX, AFP, GSTA4, AEBP1, TYMS,
FABP1, GRB14, ACD, HDAC1, NSG1, MYBPC1, ABHD3, SPINK1, APOA2, SDC3, C4BPB, S100B, IL18, FGG, SLIT2, TSPAN7, ADH5, PLTP, ID2, MYH10, SERPING1, ADGRG2, CPVL, LAMA2, PI3,
RHOBTB3, KANK2, FOXO1, EHHADH, IL32, LAPTM4B, LGALS4, IL13RA2, MSX1, COL2A1, XPO7, CASP10, GZMB, SLC26A3, RARRES2, C4BPA, GLS, FEZ1, HMGCS2, PRDX1, TGFBR2, LYVE1, RPA3, FGA, JAM2,
PIK3R1, EPAS1, NRN1, CPB2, SORL1, PBK, GPR171, NMU, PLSCR4, SLPI, MN1, ELN, CDA, COL4A6, GALNT2, SLCO2B1, BMI1, CDH17, HOMER1, GBP2, RNPS1, SNX7, COQ8A, FGL2, S100A4,
GALNT12, CXCL9, CPE, SYT17, AKAP7, PRKCB, NOTCH2NLA, PLAGL1, GPM6B, SERPINA3, CD38, FGFBP1, FUCA1, CPS1, PIM1, DHFR, PDGFRA, COL6A2, PAX6, SMTN, TMEM14A, SPARCL1, PSRC1, MGAT4B, VDAC1,
CYFIP2, EPB41L4B, ANGPTL2, PDGFRL, SLC37A4, MT1E, ENPP1, PAFAH1B1, SRSF1, AP1S2, CPT1A, HADHA, MACROH2A1, FBN1, TGFB1, DPYSL2, WASF2, HNRNPA2B1, FAM169A, THBS4, C1S, ETFB, VDAC3, C3

Link: https://ncbi.nlm.nih.gov/gene/2893
